Gene set: LJP006 HT29 24H-QL-XII-47-10
Species: Homo sapiens
Database: Enrichr library LINCS L1000 Chem Pert
Set type: genes differentially expressed after treatment with a drug or compound
Resource: https://clue.io/

Up-regulated or higher (107):
MX1 TIPARP GADD45B BMP2 NT5E ADM DRAP1 IER2 LAMA3 MT1HL1 AHNAK MGLL TUBB2A FOSL1 CTSL FKBP11 EPHA2 CADM1 LAMB3 PCSK5 UPP1 GAL RRAGD RPS4Y1 MT1E
MOXD1 F3 TXNIP EPCAM DPP4 IGF2BP3 SDC4 NEBL PLIN2 CHD9 CXCL14 F2RL1 ISG20 IGFBP6 TNFRSF12A UFM1 MYO1B DHRS3 POLD4 MT2A SLC34A2 SQSTM1 SCG5 RHOF MT1H
CD24 EGFR DNAJB2 CTNNAL1 CRISPLD2 ATP6V1D ITGA6 CIRBP CHI3L1 SFTPB MAP1B MKNK2 MT1X NEFL HTATIP2 SMAD3 GLRX MMP7 ALDH3A1 STX1A HMOX1 IL11 FBN2 LMO3 MET
TXNRD1 GPRC5A DKK1 KCNK1 SFTPA2 MIR22HG STAT1 TPBG RIOK3 LTB NOL3 LAMC2 SNAI2 MT1F DUSP1 CCND1 EEF1A2 RETREG1 SFN PHLDA1 ADGRG2 CDKN1A AHNAK2 CD55 FHL2
RGS10 IL13RA2 GALC KLF7 SLPI PLAU DNAJB9

Down-regulated or lower (103):
ABAT ACACA ACSF2 ACSM3 AKAP7 BDH1 BHLHE41 CCNA2 CCNG1 CEACAM1 CEACAM5 CEACAM7 CHEK2 CLC COL3A1 COL4A5 CST3 CSTA CXCL12 DBI DDC DEFB1 DEPTOR DHCR7 DHRS11
DUSP2 ENPP2 FABP1 FAM171A1 FASN FDFT1 FDPS FGFR4 GAS1 GATA2 GLDC GPD1L GRIA2 H2BC8 HADH HCAR3 HEPH HMGCS2 HNMT HSPB1 IDH1 IDI1 IFITM1 IFITM2 IGFBP7
IGL ISYNA1 KRT20 LIG1 LMNB1 MAGEA3 MAGEA6 MNDA MSMO1 MTMR4 MYB MYH10 NAT1 NHERF1 NIPSNAP1 NME4 OLFM4 PCK1 PHGDH PLTP PPARG PPP1R3C PRKAR2B PTGDS PTGER4
PTGS2 PXMP2 QPRT RARRES1 RERE RGS1 S100A8 S100A9 S100P SCD SELENOP SEPHS1 SKP2 SLC27A2 SORL1 SPARC SQLE SSX2IP STMN1 THBS1 TKT TMEM97 TOX3 TSPAN6 TUBB
TYMS VCAM1 XIST
